# RAX2

Organism: Homo sapiens
Source: CM4AI KOLF21J CRISPRi Gene Perturbation Atlas, Harmonizome

Up-regulated genes (187):
RANBP3L, ALLC, EPHA10, VXN, FOXE1, STAP1, PLLP, TTL, CFAP184, ZNF679, SMIM22, DRP2, ADPRH, MED25, SNAP91, IL16, DPH3, FAM124B, CLIC5, ACSL5, MUSK, FCER1G, SPINK9, HHIPL2, WFDC11,
ANGPTL2, KISS1, PKDREJ, NOXO1, LRRC63, H2BW2, DCT, TUBB8, OLIG3, CLDN2, PNLIPRP2, NPIPB7, COX8C, DGAT2L6, CA1, AZIN1, BANF2, KCNJ9, WFDC10A, FFAR4, ADGB, CARD18, LRRC15, NUPR1, AOC1,
ZPLD1, PAXBP1, PTH1R, MTHFD2, C6orf163, KPTN, MS4A6E, ZKSCAN4, LY86, PECAM1, RBM17, TM6SF1, PCDHA2, LORICRIN, ABCA9, KLHL34, FAM221B, ABCA10, MYO1G, PGLYRP4, TOPORS, TRPM1, OR52A5, HMCN2, TEX19,
LURAP1L, RAB40AL, OTUD6A, TRPV5, SMIM38, KLF1, MGAM, FOXA2, FUT3, PRSS51, LAG3, ANKRD61, NAPSA, OR8H1, TTR, GOLGA6D, GAL3ST2, MYO5A, SLC7A4, TMIGD2, PCDHGA10, HAS1, RGL3, H3-7, PIGZ,
BPIFB3, KCNU1, SAP30, TRRAP, DLK1, ARMC12, SYNGR4, REC114, AADACL3, RTP3, HES3, PCSK1, TAS2R30, TMEM31, EFS, SSTR5, PLA2G4E, DEPDC1, YPEL4, ADGRG3, PDE6C, NEUROD2, TGFB3, SPINK4, TPSD1,
VAT1L, HDLBP, PCDHB6, SLCO2B1, C19orf67, CERKL, RGS8, PTGFR, GARIN4, WDR64, DDI2, PDCD1, FRG2C, PKHD1L1, NR4A1, GPR26, CTAG2, OR52N5, SYCP1, SLC22A9, CATSPERH, CH25H, NTRK1, CCNA1, TM4SF1,
CHRM4, TNFRSF13C, IL5RA, BSX, MYT1L, IFIT1B, SCIN, TBC1D28, CHRD, MYOCOS, CELA2A, SHROOM2, OXLD1, AVP, FGF5, ASB17, GZMM, HSF5, TNFSF4, THBD, CDH10, LRMDA, HLX, MRPL40, C2orf72,
CD3E, TLE6, S1PR2, GADL1, MUC5B, ZFHX2, ENTPD2, LRFN3, EXOC3L1, KLF10, CRYGN, FOXN4
